Organism: Homo sapiens
Source: Enrichr library LINCS L1000 Chem Pert
Set type: genes differentially expressed after treatment with a drug or compound
Resource: https://clue.io/

Up-regulated or higher (60):
RPS27L, SLPI, TENT5A, CYP4B1, FDFT1, CLEC2B, TFAP2C, FAIM, CST1, DDB2, IDH1, NRCAM, S100A7, YPEL5, PPL, CGA, F2RL1, AKR1B10, NRIP1, KYNU, CD24, APOD, CTSA, FOSL1, TRIM2,
EGR3, SLC16A6, TCIM, KRT14, ERBB2, KRT23, BEX3, CD52, VDAC1, CD55, SOX9, GSTM3, ANK3, SRPX, ID1, HSPB8, ZMAT3, SKIC8, PERP, H2AC6, TM4SF1, TRIM22, GSN, MAFF, SCUBE2,
MAPT, SESN1, DDIT4, IFI6, LIF, PHLDA2, OSBPL10, CLU, GDF15, CDKN1A

Down-regulated or lower (21):
GPNMB, TMPO, MUC4, CHN2, USP1, SMC1A, ADI1, VGLL4, CHST2, EREG, GTPBP8, PDLIM1, GRWD1, LMO4, MAPKAPK5, H2AX, ACAT2, CDC20, F3, CASP3, ITGB1BP1

Gene set: LJP009 MCF7 24H-ZM-447439-0.37
